MGS410 Human rhabdomyosarcoma cells v osteosarcoma E-MTAB-37
Homo sapiens, Enrichr library SysMyo Muscle Gene Sets

Study: E-MTAB-37
Set type: genes differentially expressed in disease samples or models against controls
Resource: http://sys-myo.rhcloud.com/

Down-regulated or lower (217):
ACTC1, ADAM12, ADGRL2, AGTR2, AK5, ALPK3, ALPL, AR, ARFGEF3, ARHGEF3, ARMC9, ASS1, ATP2B1, AXL, B3GALNT1, BCHE, BCL11A, BDNF, CCN2, CCND2, CD302, CDC42EP3, CDH13, CDH2, CDK6,
CELF2, CHN1, CHRNA1, CHRNB1, CLCN5, COBL, COL12A1, COL15A1, COL1A1, COL3A1, COL4A1, COL4A2, COL5A2, COL6A3, CPED1, CRABP2, CSRP2, CTAG2, CTHRC1, CTSC, CXCL8, CYBRD1, DCBLD2, DES, DKK1,
DKK3, DSCR8, DUBR, DUSP13B, DUSP4, DUSP6, ECM1, EDEM3, EDNRA, ELAVL2, EMB, EMP1, EPHA7, EPS8, ETS1, FAM171B, FAM241A, FLNC, FNDC5, FYN, FZD7, GAL, GAS1, GEM, GFRA1,
GLIPR2, GLT8D2, GNG11, GPD2, GPM6B, GRB10, GSDME, GULP1, HERC5, HEY1, HOXA9, HS6ST2, HSPB8, HTR2B, IFI44, IGDCC4, IGF2, ITGA4, ITGA6, ITPR1, JUN, KCTD12, L1CAM, LAMB1, LGR5,
LINC00626, LINC01963, LOX, LRRC17, MAN1C1, MAP3K5, MARCHF4, MEGF10, MEST, MGLL, MID1, MLIP, MME, MRGPRF, MRLN, MYH3, MYL1, MYL11, MYO1B, MYOD1, MYOG, NAP1L5, NEB, NECTIN3, NES,
NEXN, NGFR, NNMT, NPTX2, NPY, NR3C1, NT5E, OLFML2A, OSBPL3, PAG1, PALMD, PDLIM3, PDP1, PGF, PID1, PIP4P2, PKIA, PKNOX2, PLAGL1, PLAT, PLAUR, PLK2, PMAIP1, PMEPA1, POPDC3,
POU4F1, PRAME, PRKAG2, PTX3, PXDN, RAI14, RCAN2, REEP1, RFTN1, RGMB, RGS16, RHOBTB1, S100A2, SEMA3A, SEMA6A, SEPTIN11, SERPINE1, SERPINI1, SGCA, SH3RF3, SHISA2, SIX2, SKAP2, SLC25A43, SLC2A10,
SMURF2, SOX11, SOX8, SPATA6, SPP1, SPRY1, SPRY2, SRPX, STC2, STK17B, SULF1, SYNPO2, SYT11, TFPI, TFPI2, TGFBR1, TGFBR2, THBS1, THBS2, TLL2, TMEM200A, TMEM64, TMTC1, TNFSF4, TNS3,
TRIL, TRIM72, TSHZ3, TSPAN12, TSPYL5, TTLL7, UBE2E2, UGCG, VCAN, VEGFC, VGLL2, WIPF1, WNT5A, ZC2HC1A, ZC4H2, ZEB1, ZNF521
